Set: metamizole sodium-6030
Species: Homo sapiens
Database: Enrichr library Old CMAP
Set type: genes differentially expressed after treatment with a drug or compound
Resource: http://www.broadinstitute.org/cmap/

Up-regulated or higher (100):
ABCB4, ACSL5, ADAM28, ADAMTS7, AKAP8L, ALDH3A1, ALOX5, ARHGAP26, ARHGEF38, ATF6B, ATP10B, BCL11A, C1QTNF1, CA9, CABP2, CALD1, CCDC28B, CCL2, CD14, CD6, CDH6, CELP, CEND1, CEP41, CLIC5,
COLEC11, COQ8B, CYP4F8, DCAF15, DPF1, DRD2, F7, FASLG, FBXO40, FER1L4, FEZ1, FGFR1, FHL1, FLJ11292, FSHB, FXYD5, GAL3ST4, GPM6A, GPR137, GRM7, HLCS, HSD17B14, ID4, ITGB3, KALRN,
KCNC2, KIF24, KLK7, KLRC3, LAMB4, LOC100288944, LOC51145, MASP1, MINDY2, NAG18, NCKIPSD, NEUROG2, NPY, NR2E3, PDE4A, PDLIM5, PHOX2B, PIK3R4, PKD1L1-AS1, PKNOX1, PKNOX2, PLCD1, PPFIBP2, PRB1, PRPH2,
PRUNE2, PTK7, RAG2, RARA, RGS4, RNF39, RPS6KA6, SEMA3G, SEZ6L, SH3PXD2A, SIGLEC7, SLC15A1, SMAD9, SNRNP200, SOCS3, STAT5A, SYT13, TBL1Y, TRIM15, TRIM31, TRPM8, TTLL4, URB1, USH1C, ZNF132

Down-regulated or lower (100):
CCDC88C, DHRS7B, RASAL1, ACTL8, LOC729799, ZDHHC14, SIK1, CTDP1, SALL2, ANXA2P3, H2BC9, HAUS6, TAOK1, CCDC186, CUZD1, HOXC6, FAM110B, PER3, PIGL, MIS12, METTL8, WWC2, MNX1, NPL, NOL10,
SIDT1, TMEM254, EFNA3, HSPA1L, CDKL3, FAM169A, SLC22A4, CLDN15, TMEM120B, LHFPL2, TTF2, FOXRED2, IFT22, DAPP1, SLIT2, RHPN1-AS1, FBXO31, CRYBB2P1, LOC728855, TRMT13, ZBTB10, AFF4, IL17RA, YTHDF3, RAB3A,
CHST8, ERO1A, HS3ST3A1, ZNF136, PALS1, ZMYM1, ALKBH4, ADCY7, PARD6B, TOP6BL, KIF16B, DAAM1, SLC20A2, IPO8, LINC00115, MAP3K1, STRA6, ZW10, GIN1, PAIP2B, CALCOCO1, R3HCC1L, PRODH, ZBTB48, KDM8,
CAMKMT, MAST3, RAB33B, SPATA7, SLC25A21, MPI, IRF6, ZNF532, VASH2, COL4A5, INO80D, ZNF573, TMSB15A, GNE, TAP1, TMA16, SLC46A3, NALF2, SERPINE2, GID4, CHML, NKAIN1, SP1, MYL5, TPST2
